CPC005 A549 6H-tamoxifen, 4-hydroxy-, (z)--10.0
Homo sapiens, Enrichr library LINCS L1000 Chem Pert

Set type: genes differentially expressed after treatment with a drug or compound
Resource: https://clue.io/

Up-regulated or higher (61):
- ABCA4 (ATP binding cassette subfamily A member 4)
- ABI2 (abl interactor 2)
- ADAM11 (ADAM metallopeptidase domain 11)
- ADH5 (alcohol dehydrogenase 5 (class III), chi polypeptide)
- ALDH3A2 (aldehyde dehydrogenase 3 family member A2)
- ANXA2P1 (annexin A2 pseudogene 1)
- ANXA2P2 (annexin A2 pseudogene 2)
- APBB2 (amyloid beta precursor protein binding family B member 2)
- ARG2 (arginase 2)
- ATP6V1E1 (ATPase H+ transporting V1 subunit E1)
- ATP8B2 (ATPase phospholipid transporting 8B2)
- BAX (BCL2 associated X, apoptosis regulator)
- BIRC2 (baculoviral IAP repeat containing 2)
- C2CD5 (C2 calcium dependent domain containing 5)
- C5 (complement C5)
- CBLL1 (Cbl proto-oncogene like 1)
- CCL25 (C-C motif chemokine ligand 25)
- CCNC (cyclin C)
- CD6 (CD6 molecule)
- CDH3 (cadherin 3)
- CDK4 (cyclin dependent kinase 4)
- CEP76 (centrosomal protein 76)
- CGREF1 (cell growth regulator with EF-hand domain 1)
- CHML (CHM like Rab escort protein)
- CLCNKB (chloride voltage-gated channel Kb)
- CLEC4A (C-type lectin domain family 4 member A)
- CTRB2 (chymotrypsinogen B2)
- DENR (density regulated re-initiation and release factor)
- EPOR (erythropoietin receptor)
- ERG28 (ergosterol biosynthesis 28 homolog)
- ESR1 (estrogen receptor 1)
- GEMIN4 (gem nuclear organelle associated protein 4)
- GRWD1 (glutamate rich WD repeat containing 1)
- GTF3C1 (general transcription factor IIIC subunit 1)
- HFE (homeostatic iron regulator)
- HUS1 (HUS1 checkpoint clamp component)
- ILK (integrin linked kinase)
- JUN (Jun proto-oncogene, AP-1 transcription factor subunit)
- LY75 (lymphocyte antigen 75)
- MAIP1 (matrix AAA peptidase interacting protein 1)
- MAP2K2 (mitogen-activated protein kinase kinase 2)
- MEIS3P1 (Meis homeobox 3 pseudogene 1)
- MNAT1 (MNAT1 component of CDK activating kinase)
- MT1G (metallothionein 1G)
- MTMR7 (myotubularin related protein 7)
- NBR1 (NBR1 autophagy cargo receptor)
- NCR3 (natural cytotoxicity triggering receptor 3)
- NFIL3 (nuclear factor, interleukin 3 regulated)
- NOLC1 (nucleolar and coiled-body phosphoprotein 1)
- NOTCH1 (notch receptor 1)
- NRIP2 (nuclear receptor interacting protein 2)
- NRIP3 (nuclear receptor interacting protein 3)
- OXA1L (OXA1L mitochondrial inner membrane insertase)
- PROS1 (protein S)
- PRP4K (pre-mRNA processing factor kinase PRP4K)
- PTK2B (protein tyrosine kinase 2 beta)
- SNCA (synuclein alpha)
- TGFB2 (transforming growth factor beta 2)
- TLCD3A (TLC domain containing 3A)
- ULK2 (unc-51 like autophagy activating kinase 2)
- XK (X-linked Kx blood group antigen, Kell and VPS13A binding protein)

Down-regulated or lower (35):
COQ4, ASGR2, ABCC8, HLA-DRB6, PLXNA1, PLEKHH3, GTF2E2, ATP5MJ, ANKRA2, ANO2, FAM120A, SGCB, P2RY14, LINC00574, DNAJC1, ABCA5, FKBP11, APOA1, ALOX5AP, ITGB2, CALCB, CFAP68, CUL4B, CAMK2A, ARID5B,
ITGB3BP, NRG1, ACTL8, PRX, CACNA1I, OGT, TBC1D1, ESRRG, PTPN21, RBCK1
